Bicalutamide_COLO 205
Homo sapiens, Harmonizome dataset Tahoe Therapeutics Tahoe 100M Perturbation Atlas

Bicalutamide perturbation in COLO 205 cell line (Tahoe Therapeutics)

Set type: drug perturbation
Association: gene-drug perturbation associations by differential expression of gene following drug perturbation
Measurement: gene expression by RNA-seq

Increased expression (100):
SNTB1, TXNIP, ELF3, SPTBN1, SLC12A2, NRIP1, RNF43, B4GALT5, PTBP3, MACC1, MAN1A1, PARP4, ZMYND8, PRELID2, NCKAP5, ZKSCAN1, DSPP, H1-0, PCK1, HSP90B1, RHOBTB3, MEIS2, CPEB4, STK24, RUNX1,
MKI67, TOP2A, SYNE2, TMEM62, EHF, IFNGR1, RBM39, IL20RA, DSCAM, MYH9, USP54, TC2N, P4HA1, ARRDC3, MBOAT2, BHLHE40, CENPF, RASSF6, OGA, ITGA6, TJP2, SPATS2L, GRK3, CREB3L2, UBR2,
TMEM51, KLF3, NDRG1, ERRFI1, RNF149, DENND4C, ZDHHC20, DDX17, UTY, SORBS1, SLC2A12, FOXP1, CCNL1, SREBF2, MECOM, MAL2, AHNAK, UBR5, SPRED1, MAP3K20, ARHGAP32, DUSP16, AOPEP, SPATA13, ADD3,
PLCB1, ABHD2, TRIM2, MYO1E, PTEN, BCLAF1, MINDY2, GRAMD2B, PPARGC1A, ETNK1, ARHGAP5, BICRAL, UBAC2, ESRP1, CD46, NPEPPS, TMPRSS4, ST14, KDM3A, TUBGCP3, DST, CMPK1, SFTPA2, XPO1, ATP10B

Decreased expression (100):
- INTS6 (integrator complex subunit 6)
- EGR1 (early growth response 1)
- RNF213 (ring finger protein 213)
- LYZ (lysozyme)
- ANXA2 (annexin A2)
- GMDS (GDP-mannose 4,6-dehydratase)
- PLSCR2 (phospholipid scramblase 2)
- GCLC (glutamate-cysteine ligase catalytic subunit)
- RAB7A (RAB7A, member RAS oncogene family)
- TPT1 (tumor protein, translationally-controlled 1)
- EPSTI1 (epithelial stromal interaction 1)
- LMO7 (LIM domain 7)
- ZSWIM6 (zinc finger SWIM-type containing 6)
- STS (steroid sulfatase)
- PERP (p53 apoptosis effector related to PMP22)
- SP100 (SP100 nuclear body protein)
- CYP3A5 (cytochrome P450 family 3 subfamily A member 5)
- EXT1 (exostosin glycosyltransferase 1)
- HCN1 (hyperpolarization activated cyclic nucleotide gated potassium channel 1)
- TM4SF19 (transmembrane 4 L six family member 19)
- PKM (pyruvate kinase M1/2)
- C6orf132 (chromosome 6 open reading frame 132)
- GAPDH (glyceraldehyde-3-phosphate dehydrogenase)
- FNDC3B (fibronectin type III domain containing 3B)
- IGFBP3 (insulin like growth factor binding protein 3)
- ACTG1 (actin gamma 1)
- NPSR1 (neuropeptide S receptor 1)
- MCL1 (MCL1 apoptosis regulator, BCL2 family member)
- LCN2 (lipocalin 2)
- RIGI (RNA sensor RIG-I)
- PABPC1 (poly(A) binding protein cytoplasmic 1)
- PLA2G2A (phospholipase A2 group IIA)
- STAT1 (signal transducer and activator of transcription 1)
- CTNNA1 (catenin alpha 1)
- HSP90AA1 (heat shock protein 90 alpha family class A member 1)
- AHI1 (Abelson helper integration site 1)
- MAP7 (microtubule associated protein 7)
- AREG (amphiregulin)
- DDX60 (DExD/H-box helicase 60)
- DNAJC3 (DnaJ heat shock protein family (Hsp40) member C3)
- PARP14 (poly(ADP-ribose) polymerase family member 14)
- SQSTM1 (sequestosome 1)
- AKAP13 (A-kinase anchoring protein 13)
- NABP1 (nucleic acid binding protein 1)
- POU2F2 (POU class 2 homeobox 2)
- ANKRD10 (ankyrin repeat domain 10)
- BAIAP2L1 (BAR/IMD domain containing adaptor protein 2 like 1)
- TSHZ2 (teashirt zinc finger homeobox 2)
- HSPA5 (heat shock protein family A (Hsp70) member 5)
- ERN1 (endoplasmic reticulum to nucleus signaling 1)
- UBAP2 (ubiquitin associated protein 2)
- IFI6 (interferon alpha inducible protein 6)
- HM13 (histocompatibility minor 13)
- RSAD2 (radical S-adenosyl methionine domain containing 2)
- ARIH1 (ariadne RBR E3 ubiquitin protein ligase 1)
- N4BP2L2 (NEDD4 binding protein 2 like 2)
- MAML2 (mastermind like transcriptional coactivator 2)
- P4HB (prolyl 4-hydroxylase subunit beta)
- RPL23 (ribosomal protein L23)
- LAMA4 (laminin subunit alpha 4)
- MX1 (MX dynamin like GTPase 1)
- RPL35A (ribosomal protein L35a)
- CATSPERB (catsper channel auxiliary subunit beta)
- MX2 (MX dynamin like GTPase 2)
- PTMA (prothymosin alpha)
- POTEF (POTE ankyrin domain family member F)
- POLR2A (RNA polymerase II subunit A)
- GULP1 (GULP PTB domain containing engulfment adaptor 1)
- SMAD3 (SMAD family member 3)
- GK (glycerol kinase)
- DDX60L (DExD/H-box 60 like)
- ZCCHC7 (zinc finger CCHC-type containing 7)
- IFIT2 (interferon induced protein with tetratricopeptide repeats 2)
- TNS4 (tensin 4)
- SPAG9 (sperm associated antigen 9)
- LOC112694756 (uncharaterized LOC112694756)
- TJP1 (tight junction protein 1)
- PHLDA1 (pleckstrin homology like domain family A member 1)
- PARD3 (par-3 family cell polarity regulator)
- RPL34 (ribosomal protein L34)
- PRKCA (protein kinase C alpha)
- EZR (ezrin)
- DIAPH1 (diaphanous related formin 1)
- TM4SF1 (transmembrane 4 L six family member 1)
- IFIT3 (interferon induced protein with tetratricopeptide repeats 3)
- OAS2 (2'-5'-oligoadenylate synthetase 2)
- LPP (LIM domain containing preferred translocation partner in lipoma)
- HLA-B (major histocompatibility complex, class I, B)
- AGAP1 (ArfGAP with GTPase domain, ankyrin repeat and PH domain 1)
- HKDC1 (hexokinase domain containing 1)
- CUX1 (cut like homeobox 1)
- MORF4L2 (mortality factor 4 like 2)
- SETX (senataxin)
- FOSB (FosB proto-oncogene, AP-1 transcription factor subunit)
- MUC20 (mucin 20, cell surface associated)
- IRF1 (interferon regulatory factor 1)
- SPDYA (speedy/RINGO cell cycle regulator family member A)
- CHST11 (carbohydrate sulfotransferase 11)
- RPS24 (ribosomal protein S24)
- FBXO39 (F-box protein 39)
